LJP008 HEPG2 24H-CX-5461-0.37
Homo sapiens, Enrichr library LINCS L1000 Chem Pert

Set type: genes differentially expressed after treatment with a drug or compound
Resource: https://clue.io/

Up-regulated or higher (35):
- MFAP5 (microfibril associated protein 5)
- BTG2 (BTG anti-proliferation factor 2)
- REEP5 (receptor accessory protein 5)
- MT1E (metallothionein 1E)
- DKK1 (dickkopf Wnt signaling pathway inhibitor 1)
- GSTM3 (glutathione S-transferase mu 3)
- KLF6 (KLF transcription factor 6)
- TMED3 (transmembrane p24 trafficking protein 3)
- STS (steroid sulfatase)
- SERPINE1 (serpin family E member 1)
- IGF1R (insulin like growth factor 1 receptor)
- BASP1 (brain abundant membrane attached signal protein 1)
- CASP10 (caspase 10)
- CDKN1A (cyclin dependent kinase inhibitor 1A)
- ASCC3 (activating signal cointegrator 1 complex subunit 3)
- GALNT10 (polypeptide N-acetylgalactosaminyltransferase 10)
- ALDOA (aldolase, fructose-bisphosphate A)
- ST6GALNAC2 (ST6 N-acetylgalactosaminide alpha-2,6-sialyltransferase 2)
- KYNU (kynureninase)
- CRYAB (crystallin alpha B)
- VDAC1 (voltage dependent anion channel 1)
- ID1 (inhibitor of DNA binding 1)
- SLC75A1 (solute carrier family 75 member 1)
- PEBP1 (phosphatidylethanolamine binding protein 1)
- ADGRG2 (adhesion G protein-coupled receptor G2)
- TFF1 (trefoil factor 1)
- CCND2 (cyclin D2)
- CRABP1 (cellular retinoic acid binding protein 1)
- ENPP1 (ectonucleotide pyrophosphatase/phosphodiesterase 1)
- KCNJ16 (potassium inwardly rectifying channel subfamily J member 16)
- STOM (stomatin)
- CTBP1 (C-terminal binding protein 1)
- ZFP36L2 (ZFP36 like 2 zinc finger CCCH-type)
- SIK1 (salt inducible kinase 1)
- HOMER1 (homer scaffold protein 1)

Down-regulated or lower (37):
- SRD5A1 (steroid 5 alpha-reductase 1)
- ERBB4 (erb-b2 receptor tyrosine kinase 4)
- CD9 (CD9 molecule)
- APIP (APAF1 interacting protein)
- IGHM (immunoglobulin heavy constant mu)
- MSH6 (mutS homolog 6)
- AZGP1 (alpha-2-glycoprotein 1, zinc-binding)
- CCL19 (C-C motif chemokine ligand 19)
- SULF1 (sulfatase 1)
- ALDH1A2 (aldehyde dehydrogenase 1 family member A2)
- SHB (SH2 domain containing adaptor protein B)
- COL1A2 (collagen type I alpha 2 chain)
- KCNJ2 (potassium inwardly rectifying channel subfamily J member 2)
- TSC22D1 (TSC22 domain family member 1)
- PLPP2 (phospholipid phosphatase 2)
- FMO3 (flavin containing dimethylaniline monoxygenase 3)
- RESF1 (retroelement silencing factor 1)
- GABRP (gamma-aminobutyric acid type A receptor subunit pi)
- MEIS2 (Meis homeobox 2)
- COL3A1 (collagen type III alpha 1 chain)
- MMP2 (matrix metallopeptidase 2)
- SOX11 (SRY-box transcription factor 11)
- CEACAM1 (CEA cell adhesion molecule 1)
- EMP1 (epithelial membrane protein 1)
- IL17RB (interleukin 17 receptor B)
- RAPGEF5 (Rap guanine nucleotide exchange factor 5)
- HLA-DPA1 (major histocompatibility complex, class II, DP alpha 1)
- PLPP3 (phospholipid phosphatase 3)
- IGL (immunoglobulin lambda locus)
- SCD (stearoyl-CoA desaturase)
- ELOVL5 (ELOVL fatty acid elongase 5)
- CSTA (cystatin A)
- PAPSS2 (3'-phosphoadenosine 5'-phosphosulfate synthase 2)
- MFAP2 (microfibril associated protein 2)
- FSTL1 (follistatin like 1)
- WFDC2 (WAP four-disulfide core domain 2)
- ELN (elastin)
